KU-C103853
Homo sapiens, Enrichr library LINCS L1000 Chem Pert Consensus Sigs

Set type: genes differentially expressed after treatment with a drug or compound
Resource: https://maayanlab.cloud/sigcom-lincs/#/Download

Up-regulated or higher (243):
ALOX5AP, C1R, PFKFB3, RGCC, AUTS2, STEAP3, ASNS, EPHX1, AREG, FXYD1, LHFPL6, AGT, GATM, JCHAIN, RNF167, SEMA4C, AZU1, DACT1, CSNK2B, FABP1, TBCB, ARL4A, NAMPT, NDUFA10, ZFPM2,
SEL1L3, TCF7L1, LGALS3BP, NCAM1, ODC1, DACH1, CALCA, SPRY2, CUEDC1, BCL6, CEACAM6, FZD5, SFTPD, ERAP2, SFTPA2, ACAA2, INHBA, TNS1, MMP1, PCOLCE2, LTF, RNASE3, HAT1, SFTPB, MMP10,
SERPINE2, SELENBP1, TXNRD1, MTREX, RCAN2, CISH, TXNDC9, TSPAN7, UPP1, SCGB1A1, TFF3, MMP8, BEX4, TMEM131, ZIC1, CD200, TFDP2, GCLM, GBE1, IL1B, COL14A1, NUP85, AOC1, GGCT, OLFM4,
GALNT7, BDH2, STAR, CEACAM7, CES1, ZNF146, AKR1C1, OPN3, SLC4A4, ID1, PER2, GCLC, DDIT4, SYT1, IGLL1, PIP, COXFA4, SLC30A1, CTPS1, NBPF10, ANKRD11, SFTPC, TMEM47, GPX2, AK4,
HMOX1, EIF4E2, ALDH2, COL16A1, TUBB3, NMB, GOLIM4, ACOX1, CHAC1, HSPA6, CXCL8, GSTA1, TSPAN5, RUFY3, SMC1A, GRB14, MDC1, FCER1A, EGLN3, CSRP1, DDAH1, ZNF652, CYP4B1, RALGDS, BSPRY,
CHI3L1, NETO2, RAB40B, PGD, WFDC2, CHSY1, MGLL, FGG, GPI, CYCS, MYH11, CASP2, C4BPA, G6PD, TDP2, ERMP1, IGFBP5, NAA15, MXRA7, MAP1A, ENPP4, PDHA1, HNRNPL, PUF60, PCP4,
PRKAR2B, EIF5A, EGR2, RIDA, ARG1, TM9SF3, CP, REV1, AKR1C2, SERPINA1, PDLIM4, CCL20, PDZD8, GREM1, NEFM, ORM1, ITGAM, NRIP3, CFB, THBS2, CFH, ELN, POLR2I, C1S, EIF5B,
OSBPL9, LRRC17, TATDN2, MAN2A1, ECHS1, CYFIP2, MAN1C1, NR4A2, CTBP2, SLC35D1, PFN2, DNM1L, EIF2S3, IL1R1, CLTC, SCG5, LRIG1, RNF43, CFI, RTN1, UGDH, BEX1, GPM6B, RAI2, JARID2,
TSPAN8, VEGFA, DPYSL3, BGN, POLG2, LSM2, CYP4F3, PHLDA2, NREP, TCIM, EGR3, HGD, UCHL1, NUDT9, BIN1, TFPI2, RRP8, FOXJ3, GOLGA8H, MPO, G0S2, PCCB, AKR1B10, PMAIP1, ADD3,
HILPDA, PLPP3, NRCAM, SS18, TTC39A, FGL2, IFI6, MICAL2, SPARC, KRAS, TUBB2A, PFKP, GGH, CBS, ALDH3A1, ID4, AKR1C3, ACSM3

Down-regulated or lower (248):
ADA, ADAMDEC1, ADGRG6, ADRB2, AGR2, AHNAK, AHR, AIM2, ALDH1A3, ALG8, AMIGO2, ANOS1, ANXA3, APLP2, ARHGAP29, ARHGAP32, ASCL1, BAALC, BANK1, BASP1, BATF, BCAR3, BCL11B, BRINP3, BSG,
CALB2, CALD1, CAMK2N1, CAPN2, CASP8, CCDC86, CCK, CCL19, CCN1, CCNG1, CCR7, CD3D, CD4, CD53, CD8A, CDC25B, CHIT1, CHST15, CLTB, CMTM6, COG7, COLEC12, CPB1, CR2, CST3,
CSTA, CTNND1, CTTN, CXCL10, CXCL13, CYP3A5, DAPK1, DBN1, DHRS2, DHRS3, DKK1, DNAJA3, DNAJB6, DSG3, E2F2, EEF1A2, EIF1AY, EIF4G1, ELL2, EN1, EPYC, FOXG1, FUCA1, FZD6, GABRP,
GAS1, GBP2, GMFG, GNA15, GNAS, GNG10, GPER1, GPR17, GPSM3, GPX1, GRHL2, GZMK, HEBP2, HMMR, HOXA10, HOXC6, IARS2, IFI27, IGSF3, IL1RN, ISCA1, ITK, ITM2A, KCNN4, KCTD12,
KCTD3, KDM5D, KIF20A, KLHL21, KLK10, KLK6, KRT14, KRT16, KRT24, KRT5, KRT6A, KRT6B, KRT7, KRT8, KRT81, LDOC1, LEF1, LGALS3, LGR4, LIMA1, LOX, LPAR6, LRRN3, LSAMP, LYZ,
MAGEA10, MAGEA12, MAGEA3, MAGEA4, MAGEA6, MAMLD1, MAP3K7CL, MAP7, MEIS2, METTL9, MIA3, MMP9, MNDA, MRPS2, MS4A1, MT1E, MT1G, MT1H, MT1HL1, MT2A, MXRA5, MYBL1, MYBPC1, NEK7, NELL2,
NPDC1, NPTX2, NXN, OGFRL1, OSBPL10, OSBPL3, PACSIN3, PAK3, PAX5, PDE10A, PDE4B, PDGFC, PEG10, PERP, PFKM, PI3, PIEZO1, PIK3C2B, PITX1, PLAC8, PLEKHJ1, PLPPR1, PLPPR4, PLXNA1, PRKD3,
PROM1, PSCA, PSG5, PTMS, PTPN13, PTPRM, RAB11FIP3, REG3A, RGS13, RGS2, RHOH, RIN2, RIPOR2, RNH1, RNPS1, RPS6KA1, RUNX3, S100A10, S100A7, S100A8, S100A9, SCEL, SECTM1, SELL, SERPINA5,
SERPINB5, SERPINF1, SFRP1, SGK1, SI, SIK1, SIX2, SLC17A9, SLC1A1, SLC1A3, SLC25A1, SLC2A5, SLC35F2, SNCAIP, SPON2, SPRR1A, SPRR1B, SPSB3, SRC, ST6GALNAC5, STXBP2, TBC1D9, TCAF1, TEX10, TFAP2C,
TFF2, TFPI, TIMP3, TLE1, TLR4, TLR7, TMEM100, TMSB15A, TNFAIP2, TNFSF10, TNNT1, TOB1, TPM4, TRIM29, TSPAN13, TSPAN4, TXNIP, VAMP3, VNN1, ZNF331, ZNF415, ZNF586, ZNF83
